# CPC012 MCF7 24H-t5715535-10.0

Organism: Homo sapiens
Source: Enrichr library LINCS L1000 Chem Pert
Set type: genes differentially expressed after treatment with a drug or compound
Resource: https://clue.io/

Up-regulated or higher (24):
- CYP1A2 (cytochrome P450 family 1 subfamily A member 2)
- PROS1 (protein S)
- GYS1 (glycogen synthase 1)
- EDA (ectodysplasin A)
- EDEM2 (ER degradation enhancing alpha-mannosidase like protein 2)
- KDM4A (lysine demethylase 4A)
- PTK2B (protein tyrosine kinase 2 beta)
- ITGBL1 (integrin subunit beta like 1)
- CROCCP3 (CROCC pseudogene 3)
- AMDHD2 (amidohydrolase domain containing 2)
- AKR1C3 (aldo-keto reductase family 1 member C3)
- DTNA (dystrobrevin alpha)
- KNL1 (kinetochore scaffold 1)
- COCH (cochlin)
- ADH5 (alcohol dehydrogenase 5 (class III), chi polypeptide)
- TDRD3 (tudor domain containing 3)
- ATRAID (all-trans retinoic acid induced differentiation factor)
- USP14 (ubiquitin specific peptidase 14)
- HAVCR1 (hepatitis A virus cellular receptor 1)
- AGPAT2 (1-acylglycerol-3-phosphate O-acyltransferase 2)
- POLR2I (RNA polymerase II subunit I)
- INTS9 (integrator complex subunit 9)
- CAPRIN1 (cell cycle associated protein 1)
- ULK2 (unc-51 like autophagy activating kinase 2)

Down-regulated or lower (23):
- APOC4 (apolipoprotein C4)
- APOD (apolipoprotein D)
- ASGR2 (asialoglycoprotein receptor 2)
- ASH1L (ASH1 like histone lysine methyltransferase)
- ASPH (aspartate beta-hydroxylase)
- BCAN (brevican)
- BRCA2 (BRCA2 DNA repair associated)
- BRD4 (bromodomain containing 4)
- CCDC25 (coiled-coil domain containing 25)
- CCDC81 (coiled-coil domain containing 81)
- CDC23 (cell division cycle 23)
- CHRNG (cholinergic receptor nicotinic gamma subunit)
- DCAF6 (DDB1 and CUL4 associated factor 6)
- DPYD (dihydropyrimidine dehydrogenase)
- DRD1 (dopamine receptor D1)
- FKBP4 (FKBP prolyl isomerase 4)
- MNAT1 (MNAT1 component of CDK activating kinase)
- OXA1L (OXA1L mitochondrial inner membrane insertase)
- POP4 (POP4 ribonuclease P/MRP subunit)
- RAB27A (RAB27A, member RAS oncogene family)
- RAB31 (RAB31, member RAS oncogene family)
- TIMM17B (translocase of inner mitochondrial membrane 17B)
- ZNHIT2 (zinc finger HIT-type containing 2)
